Organism: Homo sapiens
Source: Harmonizome dataset LINCS L1000 CMAP Chemical Perturbation Consensus Signatures
Set type: small molecule perturbation
Association: gene-small molecule associations by differential expression of gene following small molecule perturbation
Measurement: gene expression by L1000 assay

Increased expression (1):
- E2F2 (E2F transcription factor 2)

Decreased expression (2):
- CANT1 (calcium activated nucleotidase 1)
- EBNA1BP2 (EBNA1 binding protein 2)

Set: pyrithyldione
